Gene set: Forward Modifiers Transgene Ing5 GSE76870 1
Species: Mus musculus
Database: Enrichr library RNAseq Automatic GEO Signatures Mouse
Study: GSE76870
Set type: genes differentially expressed between conditions of a GEO RNA-seq study

Up-regulated or higher (250):
1700003E16Rik 1700030K09Rik 1810049J17Rik 2810021J22Rik 4930579F01Rik A530084C06RIK Abca8a Abcb10 AC132444.6 Acbd4 Adamts7 Adamtsl2 Adgrf1 Adh6-ps1 Adrb3 Agl Agtr1a Ahi1 Albfm1 Alcam Amt Ank2 As3mt Atxn7l1 Avpr1a
AW549877 Bok Camkk2 Carmil1 Catsperd Cbln3 Ccdc171 Ccdc85c Ccl9 Cd200r2 Ces3a Ces3b Ces4a Cgn Cited2 Cldn1 Cldnd1 Clmb Clpx Cnr2 Col20a1 Col6a3 Creb1 Cspg5 Cyb561a3
Cyp4a31 Cyp7b1 Cyren D630039A03Rik Dclk2 Dhrs1 Dmrta1 Dnai1 Dpy19l3 Efna1 Efna3 Egln3 Elovl2 Enho Eps8l2 Ermard F11 Fabp2 Fahd1 Fam149a Fam161a Fam89a Fbxo21 Fer1l5 Fmn2
Ganc Gata4 Gga3 Glt8d1 Gm10233 Gm13722 Gm14410 Gm15590 Gm18451 Gm18537 Gm18782 Gm20431 Gm20695 Gm21049 Gm21769 GM21962 Gm37102 Gm43960 Gm45105 Gpx6 Grem2 Gsap Gtpbp6 H1f2 H2bc4
H3c14 Has3 Hbs1l Hdac8 Hnf1a Hnf1b Hs3st6 Hsd3b2 Hsd3b5 Hsd3b7 Idi1-ps2 Ift80 Iho1 Inhbc Inpp5f Irf2bp1 Irf5 Irf6 Itih2 Jpt2 Kbtbd12 Klhl8 Kmt5b Kmt5c Kyat1
Lamb2 Lifr Sap25 Lrch4 Lrit1 Lrit2 Lrrc8d Lzts3 Mettl27 Mfhas1 Mipol1 Mlh3 Mpdz Mtx3 Mup-ps15 Mup18 Mup19 Mxd1 Myh8 Naglu Nfix Nlrp5-ps Nnt Nphs1 Nrxn1 Nucb2
Obox4-ps3 Odc1 P3h3 Pam16 Pcbp4 Pcp4l1 Pde7b Pias4 Pla2g12a Plekhg2 Plpp7 Plscr3 Pnkd Pop1 Ppp1r3c Ppp4c Prkd3 Prorp Prr18 Ptpn18 Ptpre Qtrt1 Rab36 Raph1 Rassf2
Rbbp4 Reln Ripor2 Rnd1 Rpap1 Rpl34 Rsph3a S1pr1 Sdr9c7 Selenbp2 Serpina4-ps1 Serpina9 Slc16a1 Slc19a2 Slc22a30 Slc25a48 Slc2a9 Slc35g2 Slc36a1 Slc39a8 Slco1a8 Slco2a1 Smc5 Snx24 Speg
Spsb4 St6galnac3 St8sia1 Strc Supt7l Svil Syt3 Tatdn1 Tbc1d2b Tceanc Tcf24 Tdrkh Thra Tle1 Tle2 Tle6 Tmem125 Tmem63b Tmsb15l Top6bl Tra2a Trim72 Tsc22d1 Tspan33 Ttc6
Tuba4a Tuft1 Txndc16 Tymp Ubqln2 Ugt2b38 Unc93a2 Ust Vegfb Vmn1r45 Vmn1r51 Vmn1r90 Wdtc1 Wnk4 Xkr8 Xlr3a Xlr3b Xntrpc Zfp101 Zfp120 Zfp467 Zfp773 Zkscan3 Zmynd8

Down-regulated or lower (250):
1700029F12Rik 1810055G02Rik Abcc4 Acaca Acacb Acer3 Acox1 Acss3 Acyp2 Adgrg6 Adora1 Aen AI607873 Alpk1 Ankrd44 Anks6 Anxa2 Ap3s1-ps2 Aplf Arf3 Arl8a B3gnt2 Bax BC005561 BC037034
BC064078 Bmyc Bpnt2 Brip1 Btnl12 Ccdc120 Ccnd1 Cd200 Cdc42ep1 Cdc45 Cdca2 Cdip1 Cdk6 Cdkn1a Cenpk Cenpm Cenpw Ces2d-ps Ces2g Cfap36 Chchd2l2 Ciart Clec2i Col12a1 Col4a1
Col4a2 Cpeb1 Crybb3 Csf1 Cxcl1 Cyp21a2-ps Cyp26b1 Cyp2a22 Cyp2b13 Cyp2b9 Cyp2j6 Dab2ip Dbf4 Dgke Dglucy Dmd Dysf E2f3 Eda2r Eif4e3 Elovl6 Enc1 Ercc3 Esr1 Etv6
Fbxo42 Flrt1 Fmo2 Fmo4 Fnip2 Fos Fst Galk2 Galns Gemin4 Gins2 Gle1 Gm11847 Gm13394 Gm15542 GM15662 Gm16199 Gm20604 Gm21811 Gm21992 Gm28040 Gm28437 Gm28661 Gm4631 Gm5093
Gm6710 Gm6741 Gm7694 Gm9797 Gnat1 Gpd2 Grin3b Gsdmcl2 Gtf3c6 H2-T10 Hao2 Hba-a2 Hdc Heg1 Hfe Hic2 Hjurp Hoxb4 Dap Ifih1 Ifitm3 Ift57 Igsf11 Igsf3 Ing3
Khk Klhl25 L3hypdh Lars2 Ldlrad3 Lhx6 Llph-ps2 Lmod2 Lratd2 Lrrc28 Lrrc32 Lyar Lyset Macir Mad2l1 Mast4 Mbtps2 Mfsd2a Mis12 Mob3c Mogat1 Msrb3 Mycl Nabp1 Nckipsd
Nlrc5 Nnmt Nrg4 Nudcd2 Olfm1 Pank1 Pax8 Pde2a Pdk4 Pebp1 Per1 Pgd Pik3r5 Pkhd1 Plce1 Pls1 Pls3 Plxnb1 Pnldc1 Pparg Ppp1ccb Prodh Psmb8 Pspc1 Ptp4a1
Rab30 Rasgrp2 Rcan2 Rdh16 Recql Ren1 Ripor3 Rnaseh2b Rnd2 RP23-220F20.2 Rps16-ps2 Rsph3b Rtraf-ps Saa4 Sall1 Sbk1 Scamp5 Scd1 Sec22c Serhl Setd7 Spp1 Sh3bgrl Skap2 Slc10a2
Slc16a5 Slc17a4 Slc22a1 Slc22a26 Slc22a27 Slc22a29 Slc22a7 Slc23a2 Gda Slc2a3 Slc35e3 Slc35g1 Slc37a4 Slc4a3 Smap1 Srrm4 Stac2 Stk35 Syne3 Me1 Tcim Tfdp1 Tfpi2 Tkfc Tm4sf4
Tmed5 Tmem120a Tmem64 Tmlhe Tpm4 Trim17 Tsku Ttc39a Uba7 Uck1 Ugt1a2 Ugt1a5 Unc119 Upp1 Usp50 Vhl Vps36 Vsir Wipf3 Wwtr1 Zbtb20 Zbtb48 Zfp111 Zfp772 Zmat3
